Organism: Homo sapiens
Source: Enrichr library RNAseq Automatic GEO Signatures Human
Set type: genes differentially expressed between conditions of a GEO RNA-seq study

Up-regulated or higher (250):
ABCC9, AC006042.8, AC009060.1, AC021876.4, AC026348.1, AC109486.1, ACVR2A, ADAMTSL3, ADARB1, AFF2, AMER1, ANKRD18CP, ANKRD18DP, ANKRD36, ANKRD36BP2, ANTXR2, AP1M1, APP, ARHGAP28, ARHGAP30, ARL17A, ASTN2, ATP8A2, ATP9B, ATXN3,
B3GALNT2, B3GAT1, BCL6, BMAL1, BTG2, BTLA, C5orf58, C9, CACNB2, CAP2P1, CC2D2A, CCDC122, CCDC169, CCDC198, CCDC92, CCND1, CCNJ, CCR2, CD4, CD69, CDR1, CFAP54, CFAP69, CHST2, CLCA1,
CLDN1, CMYA5, COBL, COL12A1, CREB3L2, CRIM1, CRK, CTD-2370N5.3, CTHRC1, CTNND1, CTTN, CYP3A5, CYP4F30P, DAB2, DBNL, DCAF4L1, DDR2, DNHD1, DOK6, DPF3, E2F7, ECM2, EEIG2, EGR1, EGR2,
EGR3, EHHADH, EIF3CL, EPAS1, EPM2AIP1, ESYT3, EVI2A, EVI2B, FAM133B, FAM161B, FAM229A, FAM241A, FGFR1, FMN1, FRK, FSIP2, FYRD1, GABRB2, GCNA, GCNT4, GNA15, GOLGA6L6, GPR18, GPR183, H2AX,
H2AZ2, HAPSTR1, HIVEP2, HIVEP3, HLA-DQA1, HLA-L, HMGCS1, HNRNPA1P49, HPGD, HS3ST3B1, IGHM, IL12RB2, INTU, IRX3, JUN, JUND, KIAA1328, KLRD1, KMT2C, KPNA5, KYNU, LMLN, LOXL2, LPAR6, LRRC37A2,
LRRC37A3, LRRC37A4P, LRRK1, LRTM3, MAML1, MIPOL1, MORC4, MPV17L, MRTFA, MTCL1, MTCYBP3, NETO1, NF2, NLRP9, NMT2, NOPCHAP1, NPAS2, NPHP3, NPIPB11, NPIPB6, NR4A3, NTPCR, OGG1, OMG, OPRM1,
OR2B6, ORC4, OSBPL10, PCDH9, PCDHA4, PDZK1P1, PEDS1-UBE2V1, PGM2L1, PLCH1, PLN, PMM2, POLR1HASP, PPP1R16B, PRDM8, PRKCE, PRORSD1P, PRPF3, PTK2, PTPRG, RAB11FIP1P1, RAB23, RAB43, RAPH1, RARA, RASEF,
RNF125, RORB, RP11-188C12.2, RP11-231C14.4, RP11-271C24.3, RP11-360D2.2, RP11-486B10.4, RP11-536C10.3, RP11-958N24.2, RP3-370M22.8, RPAP2, RRN3P1, SAR1B, SCG2, SCGB3A2, SDC2, SDR39U1, SERPINB1, SERPINB2, SERPINB9, SH2D2A, SHC4, SHISA2, SIPA1L2, SLC25A32,
SMAP2, SMG1P1, SMG1P5, SOD2, SPECC1L-ADORA2A, SPIN2A, SPPL2A, SPRY4, SPTLC3, SRSF12, ST8SIA6, SULT1A3, SZT2, TBC1D8B, TET3, TFDP2, TFPI, TGFBR2, TIGD1, TLE1, TMED11P, TMED3, TMEM131L, TMEM45A, TMEM71,
TOX2, TRAC, TRAV8-4, TRIB1, TRIM2, TSLP, TTN, TUBA4A, TULP4, TYW1B, UBP1, UQCRC2, UTY, ZBTB7A, ZC3H11D, ZFHX3, ZFP36L1, ZFP91-CNTF, ZNF124, ZNF154, ZNF462, ZNF471, ZNF543, ZNF782, ZSCAN30

Down-regulated or lower (250):
AASDHPPT, ABLIM1, AC013461.1, ACADM, ACLY, ACTR2, ADA, ADD3, ADIPOR1, AFDN, AMMECR1, APOL3, ARHGAP11A, ATAD2, ATP2B4, ATP6V1A, ATP9A, BAHCC1, BBOF1, C21orf91, CALR, CALU, CAP1, CASP3, CCNG2,
CD1A, CD1C, CD1E, CD2AP, CD38, CDC23, CDC27, CDC42, CDC42SE2, CDK19, CHMP2B, CHORDC1, CKS2, CMPK2, CNOT11, COX6A1, CREG1, CRYBG1, CSNK1G1, CTD-3074O7.11, CUL4B, CX3CR1, CZIB, DCAF12, DCTN6,
DCUN1D1, DENND6A, DERL1, DESI2, DICER1, DLD, DNAJB1, DSG2, DTX1, EFEMP1, EIF2S2, EIF4E3, EMC4, EML4, EPB41L2, ERLIN2, ESRP1, ETNK1, ETS1, ETV6, FAM234B, FAM91A1, FBXO25, FHIP2A, FKBP1A,
G3BP1, GABARAP, GATAD2A, GDAP2, GFRA1, GINS1, GLOD4, GNB1, GNB4, GNS, GOLGA8N, GXYLT2, H2AZ1, HIPK3, HMMR, HSPA4L, IFNAR1, IGLL1, IGSF3, ILDR2, INIP, INSIG1, ITGA1, ITGA6, ITM2C,
KCTD12, KDELR2, KIAA1549, KIF2A, KLHL15, LIN7C, LONRF1, MACIR, MAN1A1, MAP1LC3B, MAP3K2, MAT2B, MAX, MBP, MIEF1, MMGT1, MSI2, MXI1, MYO7B, NARS1, NDUFS4, NEK7, NEO1, NETO2, NEXMIF,
NIN, NIPA1, NUDT21, NUP155, OSBP, OSBPL8, PAG1, PARP2, PDLIM1, PECAM1, PELI2, PGM1, PHC1, PHC1P1, PHLDB2, PIGH, PIK3CA, PIP5K1A, PLCB1, PLEKHA3, PMAIP1, PNMA2, POLR3G, POLR3K, PPP1R18,
PRIM2, PRKAR2B, PRKCA, PRKCH, PROSER1, PSMB2, PSMB4, PSMD10, PSMD12, PSMD5, PSME3, RALGPS2, RAP2A, RBPJ, REEP3, RHOU, RIOK1, RMND5A, RNF5, RP11-234B24.6, RP11-598P20.3, RPF1, RPL18, RPL35A, RPL4,
RTKN2, S100A10, SBNO1, SDCBP, SDHD, SELENOI, SELL, SEPTIN2, SESN3, SIRPG, SLC38A2, SLC44A1, SLK, SMAD5, SMC2, SMIM13, SMIM24, SMS, SNRPE, SNX12, SOAT1, SOCS7, SORL1, SPARC, SPTBN1,
SRI, SSR1, STARD3NL, SV2A, SYPL1, TAF8, TBC1D5, TCF7L2, TENT5C, TFG, TMED10, TMEM123, TMEM170A, TMEM209, TMEM38B, TMEM50A, TMOD2, TNFRSF21, TOP2A, TOR1AIP2, TPX2, TRAPPC6B, TRIM14, TRIM71, TRUB1,
TSHR, TYMS, UBA2, UBE2Q2, UBE4A, UBQLN1, UHMK1, USP44, VAPA, VPS26A, VPS36, VPS4B, WASF3, WSB2, YIPF5, YIPF6, YOD1, ZBTB10, ZC4H2, ZFP91, ZNF148, ZNF652, ZNF717, ZNRF2, ZYG11B

Gene set: Short Isoform Engaging Complexes GSE100266 2
Study: GSE100266
